Organism: Rattus norvegicus
Source: Enrichr library TG GATES 2020
Set type: genes differentially expressed in rat or human cells and tissues after a compound
Resource: https://toxico.nibiohn.go.jp/english/

Genes (93):
- Acacb (acetyl-CoA carboxylase beta)
- Acox2 (acyl-CoA oxidase 2)
- Acsm2 (acyl-CoA synthetase medium-chain family member 2)
- Adgrg2 (adhesion G protein-coupled receptor G2)
- Adgrv1 (adhesion G protein-coupled receptor V1)
- Agxt (alanine--glyoxylate aminotransferase)
- Akr7a3 (aldo-keto reductase family 7 member A3)
- Aldh1a1 (aldehyde dehydrogenase 1 family, member A1)
- Aldh1a7 (aldehyde dehydrogenase family 1, subfamily A7)
- Amotl2 (angiomotin like 2)
- Ano7 (anoctamin 7)
- Apol9a (apolipoprotein L9a)
- App (amyloid beta precursor protein)
- Aqp1 (aquaporin 1)
- Aspg (asparaginase)
- C1qtnf3 (C1q and TNF related 3)
- Cacna1d (calcium voltage-gated channel subunit alpha1 D)
- Cavin3 (caveolae associated protein 3)
- Cd14 (CD14 molecule)
- Ces1d (carboxylesterase 1D)
- Clybl (citramalyl-CoA lyase)
- Cyfip2 (cytoplasmic FMR1 interacting protein 2)
- Cyp1a2 (cytochrome P450, family 1, subfamily a, polypeptide 2)
- Cyp3a2 (cytochrome P450, family 3, subfamily a, polypeptide 2)
- Cyp3a23-3a1 (cytochrome P450, family 3, subfamily a, polypeptide 23-polypeptide 1)
- Cyp8b1 (cytochrome P450 family 8 subfamily B member 1)
- Ddhd1 (DDHD domain containing 1)
- Ddit4 (DNA-damage-inducible transcript 4)
- Dhx58 (DEXH-box helicase 58)
- Dusp1 (dual specificity phosphatase 1)
- Elapor1 (endosome-lysosome associated apoptosis and autophagy regulator 1)
- Ephx1 (epoxide hydrolase 1)
- Fads2 (fatty acid desaturase 2)
- Gls2 (glutaminase 2)
- Glyatl2 (glycine-N-acyltransferase-like 2)
- Gnl3 (G protein nucleolar 3)
- Gnmt (glycine N-methyltransferase)
- Gsta3 (glutathione S-transferase alpha 3)
- Gstm7 (glutathione S-transferase, mu 7)
- Gstt3 (glutathione S-transferase, theta 3)
- Homer1 (homer scaffold protein 1)
- Igf2bp3 (insulin-like growth factor 2 mRNA binding protein 3)
- Igfbp2 (insulin-like growth factor binding protein 2)
- Irf9 (interferon regulatory factor 9)
- Klrg1 (killer cell lectin like receptor G1)
- Knstrn (kinetochore-localized astrin/SPAG5 binding protein)
- LOC134484068 (testis-specific gene A8 protein-like)
- Lox (lysyl oxidase)
- Lrp3 (LDL receptor related protein 3)
- Ltc4s (leukotriene C4 synthase)
- Mbnl3 (muscleblind-like splicing regulator 3)
- Meox2 (mesenchyme homeobox 2)
- Mid1ip1 (MID1 interacting protein 1)
- Mocos (molybdenum cofactor sulfurase)
- Mtmr7 (myotubularin related protein 7)
- Mybl1 (MYB proto-oncogene like 1)
- Nat8 (N-acetyltransferase 8)
- NAT8F6
- Nfkbia (NFKB inhibitor alpha)
- Nt5e (5' nucleotidase, ecto)
- Nudt16 (nudix hydrolase 16)
- Pabpn1 (poly(A) binding protein, nuclear 1)
- Pamr1 (peptidase domain containing associated with muscle regeneration 1)
- Pde4dip (phosphodiesterase 4D interacting protein)
- Pdk1 (pyruvate dehydrogenase kinase 1)
- Pdpk1 (3-phosphoinositide dependent protein kinase-1)
- Pklr (pyruvate kinase L/R)
- Plin2 (perilipin 2)
- Ptpn4 (protein tyrosine phosphatase, non-receptor type 4)
- Ptprj (protein tyrosine phosphatase, receptor type, J)
- Ptprs (protein tyrosine phosphatase, receptor type, S)
- Pttg1 (PTTG1 regulator of sister chromatid separation, securin)
- Rad51b (RAD51 paralog B)
- Rchy1 (ring finger and CHY zinc finger domain containing 1)
- RT1-S3 (RT1 class Ib, locus S3)
- Scd (stearoyl-CoA desaturase)
- Serpina7 (serpin family A member 7)
- Slco1a4 (solute carrier organic anion transporter family, member 1a4)
- Slco1a6 (solute carrier organic anion transporter family, member 1a6)
- Smc4 (structural maintenance of chromosomes 4)
- Smoc1 (SPARC related modular calcium binding 1)
- St8sia1 (ST8 alpha-N-acetyl-neuraminide alpha-2,8-sialyltransferase 1)
- Strbp (spermatid perinuclear RNA binding protein)
- Sulf2 (sulfatase 2)
- Tfrc (transferrin receptor)
- Tkfc (triokinase and FMN cyclase)
- Tomt (transmembrane O-methyltransferase)
- Tsc22d1 (TSC22 domain family, member 1)
- Tspyl4 (TSPY-like 4)
- Ugt2a1 (UDP glucuronosyltransferase family 2 member A1)
- Ugt2b1 (UDP glucuronosyltransferase 2 family, polypeptide B1)
- Wfdc21 (WAP four-disulfide core domain 21)
- Zfp207 (zinc finger protein 207)

Gene set: 8d nifedipine
